Organism: Homo sapiens
Source: Harmonizome dataset Tahoe Therapeutics Tahoe 100M Perturbation Atlas
Set type: drug perturbation
Association: gene-drug perturbation associations by differential expression of gene following drug perturbation
Measurement: gene expression by RNA-seq

Increased expression (100):
- SEPTIN11 (septin 11)
- TMSB4X (thymosin beta 4 X-linked)
- TSHZ2 (teashirt zinc finger homeobox 2)
- EEF1A1 (eukaryotic translation elongation factor 1 alpha 1)
- MACF1 (microtubule actin crosslinking factor 1)
- MEOX2 (mesenchyme homeobox 2)
- SMYD3 (SET and MYND domain containing 3)
- THSD4 (thrombospondin type 1 domain containing 4)
- RERE (arginine-glutamic acid dipeptide repeats)
- HSP90AB1 (heat shock protein 90 alpha family class B member 1)
- HSPA8 (heat shock protein family A (Hsp70) member 8)
- HNRNPA1 (heterogeneous nuclear ribonucleoprotein A1)
- YWHAZ (tyrosine 3-monooxygenase/tryptophan 5-monooxygenase activation protein zeta)
- HNRNPA2B1 (heterogeneous nuclear ribonucleoprotein A2/B1)
- HNRNPC (heterogeneous nuclear ribonucleoprotein C)
- MAP4K4 (mitogen-activated protein kinase kinase kinase kinase 4)
- TPM4 (tropomyosin 4)
- FGFR1 (fibroblast growth factor receptor 1)
- NPM1 (nucleophosmin 1)
- EEF2 (eukaryotic translation elongation factor 2)
- PDE4D (phosphodiesterase 4D)
- DYNC1H1 (dynein cytoplasmic 1 heavy chain 1)
- SOD2 (superoxide dismutase 2)
- USP34 (ubiquitin specific peptidase 34)
- PTPN11 (protein tyrosine phosphatase non-receptor type 11)
- CTNNA1 (catenin alpha 1)
- HIPK2 (homeodomain interacting protein kinase 2)
- SOBP (sine oculis binding protein homolog)
- HNRNPH1 (heterogeneous nuclear ribonucleoprotein H1)
- MGP (matrix Gla protein)
- DLG1 (discs large MAGUK scaffold protein 1)
- YWHAE (tyrosine 3-monooxygenase/tryptophan 5-monooxygenase activation protein epsilon)
- IMMP2L (inner mitochondrial membrane peptidase subunit 2)
- BIRC6 (baculoviral IAP repeat containing 6)
- SIK3 (SIK family kinase 3)
- CDC42BPA (CDC42 binding protein kinase alpha)
- TXNRD1 (thioredoxin reductase 1)
- DDX5 (DEAD-box helicase 5)
- MTR (5-methyltetrahydrofolate-homocysteine methyltransferase)
- NCOA3 (nuclear receptor coactivator 3)
- MARCHF6 (membrane associated ring-CH-type finger 6)
- SHROOM3 (shroom family member 3)
- KANK1 (KN motif and ankyrin repeat domains 1)
- GTF2I (general transcription factor IIi)
- ILF3 (interleukin enhancer binding factor 3)
- XRCC6 (X-ray repair cross complementing 6)
- BLTP1 (bridge-like lipid transfer protein family member 1)
- CSDE1 (cold shock domain containing E1)
- PIBF1 (progesterone immunomodulatory binding factor 1)
- EGFR (epidermal growth factor receptor)
- TOP2B (DNA topoisomerase II beta)
- MTHFD1L (methylenetetrahydrofolate dehydrogenase (NADP+ dependent) 1 like)
- EIF3A (eukaryotic translation initiation factor 3 subunit A)
- XRN1 (5'-3' exoribonuclease 1)
- SOX6 (SRY-box transcription factor 6)
- NBEA (neurobeachin)
- TRIP12 (thyroid hormone receptor interactor 12)
- LRBA (LPS responsive beige-like anchor protein)
- PRKDC (protein kinase, DNA-activated, catalytic subunit)
- HSPA5 (heat shock protein family A (Hsp70) member 5)
- ARL15 (ARF like GTPase 15)
- SMARCA1 (SNF2 related chromatin remodeling ATPase 1)
- MYO1B (myosin IB)
- RBM26 (RNA binding motif protein 26)
- UGGT2 (UDP-glucose glycoprotein glucosyltransferase 2)
- RHOA (ras homolog family member A)
- PRELID2 (PRELI domain containing 2)
- USP22 (ubiquitin specific peptidase 22)
- DBN1 (drebrin 1)
- CSNK1G3 (casein kinase 1 gamma 3)
- MSRB3 (methionine sulfoxide reductase B3)
- EVI5 (ecotropic viral integration site 5)
- FBXL7 (F-box and leucine rich repeat protein 7)
- TBC1D5 (TBC1 domain family member 5)
- COL1A2 (collagen type I alpha 2 chain)
- CEP250 (centrosomal protein 250)
- RPS15A (ribosomal protein S15a)
- FGFR2 (fibroblast growth factor receptor 2)
- TAS2R14 (taste 2 receptor member 14)
- TM9SF3 (transmembrane 9 superfamily member 3)
- TOR1AIP2 (torsin 1A interacting protein 2)
- ZNF37A (zinc finger protein 37A)
- FBN1 (fibrillin 1)
- KIAA1549 (KIAA1549)
- PLEC (plectin)
- TTC3 (tetratricopeptide repeat domain 3)
- BTBD3 (BTB domain containing 3)
- ATG5 (autophagy related 5)
- PCM1 (pericentriolar material 1)
- HSPA9 (heat shock protein family A (Hsp70) member 9)
- ZNF106 (zinc finger protein 106)
- UBC (ubiquitin C)
- STX18 (syntaxin 18)
- MYH10 (myosin heavy chain 10)
- AHNAK (AHNAK nucleoprotein)
- GOLM2 (golgi membrane protein 2)
- MTAP (methylthioadenosine phosphorylase)
- UBQLN1 (ubiquilin 1)
- CANX (calnexin)
- PTPN14 (protein tyrosine phosphatase non-receptor type 14)

Decreased expression (100):
- GAPDH (glyceraldehyde-3-phosphate dehydrogenase)
- CADM2 (cell adhesion molecule 2)
- RPS6 (ribosomal protein S6)
- JMJD1C (jumonji domain containing 1C)
- RPLP1 (ribosomal protein lateral stalk subunit P1)
- MT2A (metallothionein 2A)
- VIM (vimentin)
- RAB7A (RAB7A, member RAS oncogene family)
- RBPJ (recombination signal binding protein for immunoglobulin kappa J region)
- RPS19 (ribosomal protein S19)
- SOX4 (SRY-box transcription factor 4)
- MKLN1 (muskelin 1)
- IER3 (immediate early response 3)
- PHF3 (PHD finger protein 3)
- SSBP2 (single stranded DNA binding protein 2)
- KMT2E (lysine methyltransferase 2E (inactive))
- RPL35A (ribosomal protein L35a)
- TIMP1 (TIMP metallopeptidase inhibitor 1)
- RPL12 (ribosomal protein L12)
- PKM (pyruvate kinase M1/2)
- RPL32 (ribosomal protein L32)
- RPL37A (ribosomal protein L37a)
- SLC2A3 (solute carrier family 2 member 3)
- WAC (WW domain containing adaptor with coiled-coil)
- SBF2 (SET binding factor 2)
- ANKRD12 (ankyrin repeat domain 12)
- NAP1L1 (nucleosome assembly protein 1 like 1)
- ZFP36L1 (ZFP36 like 1 zinc finger CCCH-type)
- RPS24 (ribosomal protein S24)
- RPS8 (ribosomal protein S8)
- FNIP1 (folliculin interacting protein 1)
- RPLP2 (ribosomal protein lateral stalk subunit P2)
- RPL34 (ribosomal protein L34)
- PHIP (PHIP subunit of CUL4-Ring ligase complex)
- NUCKS1 (nuclear casein kinase and cyclin dependent kinase substrate 1)
- TRA2A (transformer 2 alpha homolog)
- CREBRF (CREB3 regulatory factor)
- RYBP (RING1 and YY1 binding protein)
- IGF2 (insulin like growth factor 2)
- FTL (ferritin light chain)
- ZNF292 (zinc finger protein 292)
- UACA (uveal autoantigen with coiled-coil domains and ankyrin repeats)
- FNDC3B (fibronectin type III domain containing 3B)
- TMSB10 (thymosin beta 10)
- RPL18 (ribosomal protein L18)
- GOLGA4 (golgin A4)
- ERC1 (ELKS/RAB6-interacting/CAST family member 1)
- NKTR (natural killer cell triggering receptor)
- RPS29 (ribosomal protein S29)
- TIMP2 (TIMP metallopeptidase inhibitor 2)
- TULP4 (TUB like protein 4)
- ROCK1 (Rho associated coiled-coil containing protein kinase 1)
- SMAD3 (SMAD family member 3)
- MED13L (mediator complex subunit 13L)
- UPF3B (UPF3B regulator of nonsense mediated mRNA decay)
- RPS14 (ribosomal protein S14)
- HIVEP2 (HIVEP zinc finger 2)
- PPIL4 (peptidylprolyl isomerase like 4)
- NCOA2 (nuclear receptor coactivator 2)
- RPL23 (ribosomal protein L23)
- ZNF395 (zinc finger protein 395)
- PUM2 (pumilio RNA binding family member 2)
- HSP90AA1 (heat shock protein 90 alpha family class A member 1)
- GPBP1 (GC-rich promoter binding protein 1)
- FAM162A (family with sequence similarity 162 member A)
- COXFA4 (cytochrome c oxidase associated subunit FA4)
- UBE3A (ubiquitin protein ligase E3A)
- DEK (DEK proto-oncogene)
- SLC6A8 (solute carrier family 6 member 8)
- SREK1 (splicing regulatory glutamic acid and lysine rich protein 1)
- FAM13A (family with sequence similarity 13 member A)
- RBM25 (RNA binding motif protein 25)
- NUCB2 (nucleobindin 2)
- POU2F1 (POU class 2 homeobox 1)
- ARHGAP12 (Rho GTPase activating protein 12)
- UBR2 (ubiquitin protein ligase E3 component n-recognin 2)
- OGA (O-GlcNAcase)
- SQSTM1 (sequestosome 1)
- CYSTM1 (cysteine rich transmembrane module containing 1)
- RAPGEF6 (Rap guanine nucleotide exchange factor 6)
- S100A9 (S100 calcium binding protein A9)
- ARID4B (AT-rich interaction domain 4B)
- HMGA1 (high mobility group AT-hook 1)
- MED13 (mediator complex subunit 13)
- TPST1 (tyrosylprotein sulfotransferase 1)
- CBFA2T2 (CBFA2/RUNX1 partner transcriptional co-repressor 2)
- PPP4R2 (protein phosphatase 4 regulatory subunit 2)
- RSRC1 (arginine and serine rich coiled-coil 1)
- GNG2 (G protein subunit gamma 2)
- CREBBP (CREB binding lysine acetyltransferase)
- RPS3 (ribosomal protein S3)
- KDM3B (lysine demethylase 3B)
- MAN1A2 (mannosidase alpha class 1A member 2)
- SGO2 (shugoshin 2)
- CDK19 (cyclin dependent kinase 19)
- ARIH1 (ariadne RBR E3 ubiquitin protein ligase 1)
- PNISR (PNN interacting serine and arginine rich protein)
- ATP6V1H (ATPase H+ transporting V1 subunit H)
- RPS10 (ribosomal protein S10)
- SMAP1 (small ArfGAP 1)

Gene set: Levobupivacaine (hydrochloride)_AN3 CA
Levobupivacaine (hydrochloride) perturbation in AN3 CA cell line (Tahoe Therapeutics)
